phenoxybenzamine
Homo sapiens, DSigDB

Evidence: expression signature from Connectivity Map microarrays

Down in MCF7 cells (47):
- ACKR3 (atypical chemokine receptor 3)
- ADD3 (adducin 3)
- APBB2 (amyloid beta precursor protein binding family B member 2)
- ARID5B (AT-rich interaction domain 5B)
- B3GNT2 (UDP-GlcNAc:betaGal beta-1,3-N-acetylglucosaminyltransferase 2)
- BRINP3 (BMP/retinoic acid inducible neural specific 3)
- CCNA2 (cyclin A2)
- CENPF (centromere protein F)
- CENPI (centromere protein I)
- CXCL12 (C-X-C motif chemokine ligand 12)
- E2F8 (E2F transcription factor 8)
- ESPL1 (extra spindle pole bodies like 1, separase)
- ESR1 (estrogen receptor 1)
- FUT9 (fucosyltransferase 9)
- GHR (growth hormone receptor)
- GJA1 (gap junction protein alpha 1)
- JARID2 (jumonji and AT-rich interaction domain containing 2)
- KAT6B (lysine acetyltransferase 6B)
- LGR4 (leucine rich repeat containing G protein-coupled receptor 4)
- LMNB1 (lamin B1)
- MAT2A (methionine adenosyltransferase 2A)
- MBD5 (methyl-CpG binding domain protein 5)
- MEGF9 (multiple EGF like domains 9)
- MMP16 (matrix metallopeptidase 16)
- MPHOSPH9 (M-phase phosphoprotein 9)
- MPPED2 (metallophosphoesterase domain containing 2)
- NBEA (neurobeachin)
- NR2F2 (nuclear receptor subfamily 2 group F member 2)
- P2RY2 (purinergic receptor P2Y2)
- PIK3R1 (phosphoinositide-3-kinase regulatory subunit 1)
- PKIA (cAMP-dependent protein kinase inhibitor alpha)
- PRP4K (pre-mRNA processing factor kinase PRP4K)
- PRR15L (proline rich 15 like)
- SEMA4C (semaphorin 4C)
- SHROOM2 (shroom family member 2)
- SLC25A12 (solute carrier family 25 member 12)
- SLC6A14 (solute carrier family 6 member 14)
- SLC9A2 (solute carrier family 9 member A2)
- SON (SON DNA and RNA binding protein)
- SSBP2 (single stranded DNA binding protein 2)
- SUOX (sulfite oxidase)
- SYT1 (synaptotagmin 1)
- TANC2 (tetratricopeptide repeat, ankyrin repeat and coiled-coil containing 2)
- TCF7L2 (transcription factor 7 like 2)
- TXNIP (thioredoxin interacting protein)
- VAV3 (vav guanine nucleotide exchange factor 3)
- VPS13B (vacuolar protein sorting 13 homolog B)

Up in MCF7 cells (191):
ABHD4, ACTA2, ADM, ADPRM, AKAP17A, AKR1C1, AKR1C2, AKR1C3, ANKRA2, ASNS, ATF3, ATF7IP2, ATG12, BEX4, BHLHE40, BRAP, BTG2, BTN2A1, CD55, CDKN1A, CDKN2AIP, CGA, CHAC1, CLDN15, CLK1,
CREM, CSRP2, CTSK, CYP1A1, DDIT3, DDIT4, DIDO1, DNAJB1, DNAJB4, DNAJB6, DNAJB9, DSE, DUSP1, DUSP4, EGR1, EIF1, EIF2AK3, EIF2S2, EIF5, ENGASE, EPHA2, ETS2, FAS, FBXO28, FICD,
FLJ42627, FLRT3, FOS, FOSL1, GABARAPL1, GABARAPL3, GADD45A, GARRE1, GCLM, GDF15, GEM, GOLGB1, GPR87, GRB10, H3-3A, H3-3B, HBEGF, HBP1, HERPUD1, HLA-E, HMOX1, HSD17B7, HSPA13, HSPA1A, HSPA1B,
HSPA4L, HSPA6, HSPH1, IER5, IP6K2, IRS2, JMJD6, JUN, KCNAB1, KDM3A, KLHL21, KLHL24, LGALS8, LINC00921, LOC100630923, LOC157562, LRIF1, LZTFL1, MAFF, MAFG, MAP1B, MAP1LC3B, MDM2, MIR22, MIR22HG,
MIR4738, MRPS31P5, MSX1, MT1F, MT1G, MT1H, MT1HL1, MT1P3, MT1X, MT2A, MTHFD2L, N4BP2L2, NFIL3, NGDN, NKX3-1, NR4A2, NR4A3, NUP88, OSER1, OSGIN1, PCK2, PELI1, PFDN4, PGF, PGM3,
PHLDA1, PLAGL1, PMAIP1, POFUT2, POPDC3, PPP1R15A, PRKAB1, PRKRIP1, PRNP, PSMD11, RAB32, RFPL2, RGS2, RGS20, RIOK3, RIPK4, RNASEH1, RPL31, RSL1D1, SAP18, SAT1, SERPINB9, SERPINE2, SERPINH1, SESN1,
SH3BGR, SIK1, SLC1A4, SLC30A1, SLC33A1, SLC7A11, SMIM7, SNAI2, SNHG17, SOWAHC, SOX9, SQSTM1, SRP19, STK17A, TES, THSD1, TMEM97, TNFRSF10B, TNFRSF21, TRIB3, TSPYL2, TXNL4B, TXNRD1, ULBP2, UNKL,
UPP1, VEGFA, XPC, YIPF5, YPEL5, ZBTB43, ZMYM5, ZNF10, ZNF140, ZNF211, ZNF23, ZNF263, ZNF329, ZNF432, ZNF473, ZRSR2P1

Down in PC3 cells (104):
AGAP1, ARFGEF1, ARHGAP11A, ARHGAP26, BCAR3, BCL7A, BHLHE41, BNC2, CCNA2, CCNF, CDCA4, CHRM3, CRYBG1, CSTF2T, DNMBP, DOCK4, DUSP4, E2F8, EPB41L4B, ERLIN1, F2RL1, FBXO5, FHOD3, FZD4, FZD8,
G0S2, GLI3, GPHN, GPR87, GRAMD1B, GRHL2, GRPR, H1-0, HOXA10, HOXB13, ID1, IFIT1, IL1B, ITGA6, KANK1, KIF2C, KIFC1, LMNB1, LRRC1, MAT2A, MCM10, MEF2C, MEIS2, MEX3D, MGAT5,
MRTFB, MSH6, MSL1, MTCL1, NET1, NR3C2, NREP, NRP1, NSD2, NUP98, OTULINL, P2RY2, PHLDA1, PHLPP1, PIK3C2B, PLAU, PLCL2, PLPP3, PPARG, PPM1H, PRKCH, PRP4K, PSD3, PSRC1, PTHLH,
PTK2, RBM12, ROR1, SGMS1, SIPA1L1, SKP2, SLC23A2, SLC25A12, SLC25A13, SON, SOX9, SPRY1, SPRY4, SYNCRIP, TASP1, TBC1D4, TBL1X, TCF7L2, TGFBR2, THBS1, TIAM1, TMEM223, TOP2A, TRIB2, UBTF,
VANGL1, WDR7, XPO7, ZNF365

Up in PC3 cells (154):
ABCF2, ADM, ADPRM, AMIGO2, ANKRA2, ARG2, ASNS, ATF3, ATF4, BAMBI, BCL6, BEX4, BRAP, C21orf91, CDC42EP3, CDKN1A, CDKN1C, CEBPB, CEBPG, CHAC1, CHCHD7, CITED2, CLDN15, CLU, CRYAB,
CSGALNACT2, CSRP2, CTH, CXCL2, CXCL8, DDIT3, DDIT4, DLX2, DNAJB1, DNAJB4, DNAJB9, DNAJC3, DUSP1, DUSP10, EIF5, ENGASE, EPPK1, FICD, FOS, FZD7, GABARAPL1, GABARAPL3, GADD45A, GADD45B, GATA6,
GDF15, H3-3A, H3-3B, HBEGF, HBP1, HDAC9, HERPUD1, HEXIM1, HMOX1, HNRNPM, HSD17B7, HSPA1A, HSPA1B, HSPA2, HSPA6, HSPB1, HSPB8, HSPBAP1, HSPH1, IER5, IFI16, IL6ST, IL7R, INSIG1, IRS2,
JMJD6, JUND, KCNAB1, KLF4, KLHL21, KLHL24, LARP6, LRIF1, MAFF, MAFG, MAP1LC3B, MICB, MIR4738, MIS12, MSX1, MT1E, MT1F, MT1H, MT1M, MT1X, MTHFD2, NFIL3, NKX3-1, NR1D2, NR4A2,
NUPR1, NXF1, OSER1, PCK2, PELI1, PMAIP1, PPP1R15A, PRDM2, PUS3, RBM48, RND1, RND3, RNF103, RPL31, RSL1D1, RWDD2A, SAP18, SAT1, SEL1L, SERPINH1, SIKE1, SLC19A2, SLC1A4, SLC30A1, SLC33A1,
SLC3A2, SLC7A11, SLC7A5, SMIM7, SNAPC1, SQSTM1, STC2, STYK1, TCEAL9, TENT5A, TMEM47, TNFAIP3, TRIB3, TRIM26, TSC22D3, TSPYL2, TUFT1, TXNL4B, UBE2D1, ULBP2, UTP25, XBP1, YPEL5, ZBTB43, ZNF165,
ZNF264, ZNF419, ZNF432, ZNF473
